Organism: Homo sapiens
Source: Harmonizome dataset Carcinogenome Chemical Perturbation Carcinogenicity Signatures
Set type: small molecule perturbation
Association: gene-small molecule perturbation associations by differential expression of gene following small molecule perturbation
Measurement: gene expression by L1000 assay

Increased expression (22):
STIMATE, ADRB2, EPHB2, MEST, LPAR2, BACE2, KDM5A, DIPK1A, IKBKE, PEX11A, SKIC8, PNKP, HOXA10, PFKL, STXBP2, HERC6, TIAM1, EVL, CAMSAP2, TEX10, SHB, MAP7

Decreased expression (14):
- CASP7 (caspase 7)
- SLC35F2 (solute carrier family 35 member F2)
- CDC20 (cell division cycle 20)
- LDHD (lactate dehydrogenase D)
- MAPK13 (mitogen-activated protein kinase 13)
- IARS2 (isoleucyl-tRNA synthetase 2, mitochondrial)
- SPAG4 (sperm associated antigen 4)
- PRPF4 (pre-mRNA splicing tri-snRNP complex factor PRPF4)
- PGM1 (phosphoglucomutase 1)
- HERPUD1 (homocysteine inducible ER protein with ubiquitin like domain 1)
- NGRN (neugrin, neurite outgrowth associated)
- TMEM135 (transmembrane protein 135)
- YME1L1 (YME1 like 1 ATPase)
- EDEM1 (ER degradation enhancing alpha-mannosidase like protein 1)

Set: CRCGN014_HEPG2_3H:I02
etodolac 40.0 um perturbation at 3 h in HEPG2 (Carcinogenome)
